# WDR46

Organism: Homo sapiens
Source: CM4AI KOLF21J CRISPRi Gene Perturbation Atlas, Harmonizome

Up-regulated genes (270):
POU5F2 C11orf86 NGFR RAMP3 TES RUMY2 COXFA4L2 ALG12 GPR27 LGSN ERFE AGBL4 IL11RA LCNL1 MAP3K21 DCST1 IKZF3 EXOSC3 PTPN7 TACSTD2 FRMD1 CCT2 C9orf72 SCT DYNC1LI1
SLC5A7 ITPRID1 GET4 THEM6 SLC2A4 MARCOL SGPP2 TRIM17 ZNF324B TMEM150B ROM1 CCDC81 ABCG4 LILRB3 B3GLCT DYNLT2 CD6 OAS3 LDB3 TUBB1 GOLGA6C ASIC3 ALDH1L1 LRRC38 LOC124904542
INHA CKM MUC16 MYOT TINAGL1 MOGAT1 ZFP57 C19orf81 PRSS22 OAZ3 PNMT H3C14 C4orf46 BIRC3 H3-7 PSKH2 PRLR CLCNKA ST6GALNAC1 UBALD1 CPED1 MISP3 STARD8 LRRC53 SLC2A4RG
MROH7 LGI4 HPR SLC10A6 ZNF684 THTPA CXorf58 ABCG5 CERCAM TMEM191C ZNF835 P2RY8 HELLS AOC1 AIFM3 SLC28A2 ZNF597 NDNF PROZ DNAJC15 SLC22A25 TEX46 LINGO3 NMUR2 AGXT2
GLT1D1 BCO1 TMEM179B SMPD1 COL6A6 TCF3 HMGCS2 NACA2 GYG1 MMAA LYG1 HLA-DOB MTDH RAG1 PPP1R12A CPO BCKDK MYO1A PITX2 OR2AJ1 JAML HUS1B KANK4 ISCA1 PTPRN
NRSN1 FGF23 RBM46 TNFSF13 CREG2 OASL AIPL1 OAF EMILIN1 LGALS7B C5orf58 WIZ PLPPR3 VXN DISP2 IL4I1 RPH3A UBE2S NSG2 S100A1 PSENEN SRSF5 SCN7A CXCL16 SMCO2
AOC2 C2CD4D SMIM5 CASKIN2 RTN4RL1 SPTY2D1 RYR3 LRRC55 GRM4 C3 TMEM196 ARMH2 OOSP3 FAM240A C1QTNF9B NFYC IQCJ HHEX TBC1D28 IRF9 ALOX15 TMEM229A MUC6 AP5S1 ARIH2
MED30 FAM78A CD27 PLPBP LIG3 PROX2 TSNAXIP1 INSL6 TAS1R2 MRC1 TRPA1 CDH24 RBM20 INSL3 C1orf159 ITLN2 GPR34 FPR2 INF2 DRC2 KCNT1 C7orf33 CRYBA1 RPA4 ARL6IP1
DNAH8 FADS6 AIFM2 ADAMTSL5 CTXN3 AMH RPRD2 CORO6 KIF25 SLC25A39 TP53INP2 P2RX1 H2BC18 PTPN22 OR56A4 OR2AT4 VCX SHE SIX3 NPY XCL2 ZNF892 PHF12 SLCO1B1 RCOR2
KIF12 ATG16L2 CCDC184 NOS2 HLA-G PLEKHA3 OIT3 RELT SCAPER SHISAL2A TTLL8 HSPB8 DDHD1 MAPK15 WFDC6 LMO1 TNFSF15 CASP8 TFAP2E C2CD4B PYGO1 GBA1 BEST4 C1orf35 RNASEH2C
TCEAL1 DNAI3 EFCAB9 F3 ZNF524 ARFGAP1 CD70 CYP4Z1 KASH5 ADAM18 C6orf163 ACMSD GIPR THRSP RAB5A IKBKG ZBTB16 CHRNG APOA1 PITPNM3
